Organism: Homo sapiens
Source: Harmonizome dataset Tahoe Therapeutics Tahoe 100M Perturbation Atlas
Set type: drug perturbation
Association: gene-drug perturbation associations by differential expression of gene following drug perturbation
Measurement: gene expression by RNA-seq

Increased expression (100):
MBNL2, HSP90B1, HSPA5, FNDC3A, GFPT1, ATP10B, MUC13, CANX, PDIA3, P4HA1, DNAJC3, PRELID2, SPATS2L, RNF43, SEC24D, NDRG1, BTBD9, PHF3, UBL3, IFNGR1, NEBL, RHOBTB3, PLOD2, HDLBP, MXI1,
EHF, PTEN, KLF5, RASSF6, MBOAT2, PGK1, TM9SF2, UBC, MCTP2, PDZD8, UBR2, DSPP, NRIP1, DENND4C, PARP14, TC2N, CPEB4, USP12, GBE1, PDIA4, DST, AHNAK, KDM3A, SLC44A1, CALR,
ARRDC3, BHLHE40, SCD, PJA2, PELI1, OGA, ALDH1A1, NT5C3A, HIF1A, GAPDH, GOLGB1, NUCB2, H1-0, PDIA6, EGLN3, KCNK1, EIF1, TRIM2, AKAP9, LCORL, ATP1B1, MON2, SSR1, USP3, GOLGA4,
COG6, EPCAM, TMED2, PRRC1, AGR2, TRAM1, AP3B1, FHIP1A, NAALADL2, SLC12A2, LMAN1, CEP350, RRBP1, PCK1, ARL6IP1, B2M, SACK1B, TSPAN8, TMEM165, DMBT1, XRN1, HYOU1, RAB1A, GOLGA2, CLINT1

Decreased expression (100):
CHST11, VCL, EGR1, ANXA2, DNAJC15, INTS6, GMDS, HCN1, EPSTI1, STS, PRKCA, CYP3A5, RAB7A, RNF213, RIGI, ITGA6, AREG, MACC1, ATP11A, VMP1, SMAD3, ERBIN, EFNB2, LYZ, TJP1,
SHB, EZR, LRCH1, PLSCR1, SP100, NFAT5, MSI2, TNS4, LMO7, MX1, EPHB2, MAML2, PKM, TSHZ2, SYNE2, C6orf132, LCN2, AKAP13, CCNL1, RSAD2, ASPH, STAT1, ANKRD10, ARIH1, LOC102724023,
MAP7, ZSWIM6, PTPN12, MCTP1, BCL2L1, MAP3K5, CTNNB1, MCL1, NKD1, NF1, FOS, TRIO, POTEF, IRS2, PHLDA1, MYO1E, TM4SF19, IMMP2L, DDX60L, YWHAZ, UBAP2, SPATA13, SLC2A1, HSP90AA1, SPRED2,
MX2, BAIAP2L1, DIAPH1, RAD51B, SIPA1L2, LPP, CTBP2, ZCCHC7, ARHGEF38, IGF1R, FOSL1, PMP22, JUN, SLC20A1, NABP1, ZBTB20, PAN3, LAMA4, CTNNA1, VPS37B, ERN1, SPRED1, CEMIP, PADI1, PTK2

Gene set: Cobimetinib_COLO 205
Cobimetinib perturbation in COLO 205 cell line (Tahoe Therapeutics)
